Organism: Homo sapiens
Source: Enrichr library L1000 Kinase and GPCR Perturbations
Set type: genes differentially expressed after knockdown, knockout, mutation or overexpression of the named gene
Resource: https://clue.io/

Up-regulated or higher (300):
UBXN1, ZNF286A, HEG1, IL5RA, H1-1, TMEM143, NPFFR1, APC, CASQ2, PGAP3, ZFP69B, MEF2A, VPS50, ZNF573, KLHL1, PPP4R4, KRTAP4-7, ZNF350, NDUFAF7, OSBP2, SETD6, RPS12, ADARB2, GAK, IL6,
ANKRD12, HNRNPA1, PRKCE, ZSCAN9, CGA, HOXC6, PCDHB12, PML, ATXN3L, ZFYVE9, EXPH5, SLCO1C1, DYSF, GRK2, ZNF778, ACTN2, CLTB, HEXIM1, GRIK1, CALCOCO1, MACROH2A2, ATP5PO, DDIT4, CADM3, GAL3ST1,
DUS4L, CFAP43, UBE2D2, LOC389906, FUT2, CSNK2A1, FER1L4, OR2H2, TMEM74B, LCT, MEP1B, UPF3A, MAGEB4, ZBTB7A, RPS6KA6, EEF2, CSNK1E, HAP1, LILRB5, ATRX, CACNA1D, CADPS, CCDC82, RPL6, GNA15,
MED12, TUBA8, GCM1, GAPDHS, OMG, ID2B, GRM7, USP7, FLJ21369, ZNF354A, DAPK2, SPP1, HOXA5, PURG, HSPA1L, GATA2, ZNF175, FCGR2A, KIR3DL1, LOC202181, GRB10, NOP2, HSD17B7, OPRD1, RASAL2,
PPP1R11, KCNK12, CNOT4, FJX1, CMKLR2, MYOC, TTLL7, C5AR2, ALDOB, LCN1, RPL37, SNORA21, ZNF701, CHD2, DHX16, GON4L, H2AC4, PSG6, PSMG2, PWAR5, NPPA, MYRIP, RPL41, ARL14, TRIM58,
RGS12, CDH22, TAF6L, GPR85, ADRB1, ANKRD55, PRKAG2, ALX4, AVPR1A, NDP, EFHC1, TPT1, HLA-DMB, TMEM127, DLX4, FRMD1, MYO10, KIR2DL1, SPTLC3, TBX6, PRB3, TEX41, ZBTB7B, MED27, RXRB,
NFIL3, NPHP1, MECP2, RTL8A, MCF2L-AS1, REV3L, PAQR4, ATP1A2, SEMA7A, IQCH, CACNA1G, NENF, RETN, ECM2, IL5, ZNF629, RPL23A, IL20RA, ERBIN, ABHD5, CCT8L2, HOXD13, DDX21, RPS2, ESRRG,
PTPN14, C3orf18, SIAH1, STUM, TCP10L3, CARTPT, YPEL1, MAD1L1, PPP1R3A, GSK3A, DDX51, LOC100131298, UBC, SLC2A1, CEP152, SETD2, TRPA1, DOCK5, TLE5, COPG2IT1, GLI1, CACTIN, RAD54L2, ELAC2, CC2D1A,
PRG4, DNPEP, CSTA, PHGDH, DLG2, PTPRF, YAP1, NEUROG1, B3GALT2, FOXL2, DELEC1, SSTR1, ALMS1, ZC3H7B, PPARA, ALX3, GSC2, MYO7A, USH2A, RPL23AP32, SMR3A, LMO1, PIN4, FBXW11, HPS6,
HPS5, XCR1, ALPK3, ASH1L, SKP2, MAGIX, ZBTB22, KCNH1, CBARP, KEAP1, GABRG3, SNX29P2, LRAT, KRTAP9-9, GPLD1, BARX1, EIF3F, NIPBL, SCTR, KIR3DL3, RPS14P3, PBLD, SUMO3, RPL19, PRR3,
HS2ST1, CEP104, LINC01711, PITPNA, OR7E24, RPL7, EN2, ZNF407, PYCARD, MTMR7, DUS1L, USP27X, BMAL2, ACKR5, PCDHGA3, SPAG6, WTAP, LRPPRC, ZNF124, UCP3, ZNF667, SCAF4, BICD1, ZNF408, ZNF814,
PPFIA1, RNF32, PSG3, EPB41L4A, TSSC4, CNOT8, EYA2, NGB, HRK, GRIA4, PFKL, GADD45B, EIF4A1, IQCK, ARL4D, SNRPN, PPARD, LSAMP, NXF2, DACT1, ZNF711, OMP, CARS2, TEX11, EEF1A1

Down-regulated or lower (300):
AAAS, ACACA, ADCK2, ADCY10, AKAP4, ALG12, ANGEL2, ANXA2P1, AOC2, AOC4P, APBB1, ARFGEF2, ARFRP1, ARMC6, ARMC7, ARVCF, ASB1, ASF1B, ASMT, ATP1B1, ATP5F1C, ATRAID, BABAM1, BCAS4, BIRC5,
BMP6, BORCS6, C13ORF41, C16orf95, C1QL1, C2CD5, CAPN10, CAPN11, CATSPERZ, CBR4, CCDC15, CCDC25, CCNB1, CCR6, CD180, CD6, CERK, CERS6, CFAP410, CFAP74, CHRNA10, CHRNB2, CHST10, CLDN15, CLN5,
COL4A3, COPA, CRCP, CSNK1G2, CTPS2, CTSW, CWF19L1, CXCR3, DDI2, DDX50, DEPP1, DGCR5, DHX15, DHX58, DKKL1, DNM1, DYNC1I2, E2F3, EHD3, EPS8L1, EWSR1, EXOSC1, F2RL3, FAM174B, FAM216A,
FAN1, FANCA, FASLG, FASTK, FBXO38, FDXR, FIP1L1, FLT3LG, FOXA1, FUT7, FZR1, GABARAPL2, GABPB1-IT1, GDNF, GFER, GGCX, GINS3, GLIPR1, GNPDA1, GP1BA, GPD2, GPR88, GRAP2, GSTM2, GUSB,
H2AC11, H2AJ, H2BC4, HAAO, HEMK1, HFE, HJURP, HLA-F-AS1, HOXB3, HSD17B14, HTR2B, HTR6, ICA1, ICAM5, IDS, IGH, IKZF3, IL17RC, IL36G, IL9, IMPG2, INTS7, ITFG1, ITGAE, KANK3,
KAT5, KIF20A, KIF20B, KIF5C, KLC2, KLRC4, KPLCE, KRIT1, KXD1, LARS1, LDAH, LINC00472, LINC01558, LIPE, LLPH, LMX1B, LOC399904, LOC79999, LONP1, LTB, LUC7L3, LYPLA2P1, MACF1, MAD2L1, MAGEB3,
MAP3K12, MAPK11, MAPRE3, MATN2, MCL1, MED16, MEOX1, MGAT2, MKRN3, MORF4L1, MRPL33, MRPS2, MTMR12, MTNR1B, MXD4, MYDGF, MYH6, MYL7, MYNN, NAGLU, NARS2, NBAS, NBEA, NCAPH2, NCR3,
NDUFAF5, NEK2, NEMF, NKX2-5, NME3, NMNAT2, NMRK2, NPPC, NR2C1, NTN3, NUDT1, NUMB, NUP188, OARD1, OCEL1, OGFOD3, OSBPL10, OSGIN1, PC, PDCD6IP, PDHB, PELP1, PHF7, PHOX2B, PIDD1,
PIGV, PIK3IP1, PIN1, PLA2G2D, PLEK, PLPPR2, PLS1, POLH, POU6F1, PPFIA3, PPIAL4A, PPIL2, PPP2R3C, PRKACG, PRPF6, PRRG2, PRUNE1, PSD, PSENEN, PSMA6, PSMB2, PSMD13, PSMD5, PSME2, PTPRM,
PTTG3P, PVT1, RAD51, RECQL5, REXO4, RFWD3, RHBDD3, RNF130, RPL39, RPS29, RSL24D1, RTEL1, SC5D, SCAMP3, SCLY, SCRIB, SEC14L2, SEC24D, SEMA4F, SLC12A4, SLC26A10P, SLC29A2, SLC30A5, SLC35A1, SLC5A1,
SLC9D1, SPATA31C2, SPR, SPRR1B, SRP54, STAB2, STK11, SVEP1, SYP, TAF9, TBC1D13, TBC1D9, TBX4, TIMELESS, TIMM9, TLX1, TM2D1, TMEM161A, TMEM43, TMEM50A, TMEM50B, TMPRSS11E, TNFRSF10C, TNFRSF10D, TNFSF12,
TNP1, TOR1AIP1, TRAF2, TRGV5, TRPC1, TRPM1, TSLIG3A, TSR1, TTLL3, TXN2, UBE2N, ULK4, UNC45A, UNKL, VPS26C, WDR4, WDR62, WSCD2, ZBP1, ZBTB24, ZKSCAN1, ZNF234, ZNF280B, ZNF507, ZNHIT2

Gene list: GPR156 knockdown 96h PC3
